Set: CPC012 HA1E 6H-BRD-K73155123-10.0
Species: Homo sapiens
Database: Enrichr library LINCS L1000 Chem Pert
Set type: genes differentially expressed after treatment with a drug or compound
Resource: https://clue.io/

Up-regulated or higher (65):
AAK1 ABI2 ADH5 AFF1 ALDH7A1 ANK2 BCL10 C2CD5 CAPG CCNB2 CCND2 CDC14B CEP104 CEP76 CFH CGREF1 CLIP1 CPD DCAF11 DENR DICER1 DKFZP434A062 DNMT1 DPM3 DYRK4
DYSF ECD EI24 ENDOU FPGS HAVCR1 HUNK HUS1 IDUA IGHM IL27RA IPO7 KCNQ2 KLHL26 MAPRE3 MOG MTCL1 NPAS2 NPRL3 NRIP3 ODR4 PATJ PDK3 PTK2B RAD50
RASL12 RBM15B RGS9 SFRP1 SIGLEC8 SPICE1 TAF1D TAPBPL TAX1BP1 TBC1D1 TGM2 WASHC3 ZKSCAN5 ZNF821 ZNF83

Down-regulated or lower (31):
- ABCE1 (ATP binding cassette subfamily E member 1)
- ADCY2 (adenylate cyclase 2)
- ARHGAP25 (Rho GTPase activating protein 25)
- ARPP19 (cAMP regulated phosphoprotein 19)
- BABAM2 (BRISC and BRCA1 A complex member 2)
- BAX (BCL2 associated X, apoptosis regulator)
- C1QBP (complement C1q binding protein)
- CA14 (carbonic anhydrase 14)
- CALU (calumenin)
- CBFA2T2 (CBFA2/RUNX1 partner transcriptional co-repressor 2)
- CD163 (CD163 molecule)
- CETN2 (centrin 2)
- CPS1 (carbamoyl-phosphate synthase 1)
- CREBBP (CREB binding lysine acetyltransferase)
- CTNND1 (catenin delta 1)
- DHX29 (DExH-box helicase 29)
- DLK2 (delta like non-canonical Notch ligand 2)
- DNAJC22 (DnaJ heat shock protein family (Hsp40) member C22)
- EEF1D (eukaryotic translation elongation factor 1 delta)
- ETHE1 (ETHE1 persulfide dioxygenase)
- ETV5 (ETS variant transcription factor 5)
- FAS (Fas cell surface death receptor)
- FEZ2 (fasciculation and elongation protein zeta 2)
- FXR1 (FMR1 autosomal homolog 1)
- GPATCH8 (G-patch domain containing 8)
- GPR88 (G protein-coupled receptor 88)
- GYG2 (glycogenin 2)
- IGFBP2 (insulin like growth factor binding protein 2)
- KCTD5 (potassium channel tetramerization domain containing 5)
- PPP2R3C (protein phosphatase 2 regulatory subunit B''gamma)
- VPS28 (VPS28 subunit of ESCRT-I)
